Gene list: Benproperine (phosphate)_CHP-212
Species: Homo sapiens
Database: Harmonizome dataset Tahoe Therapeutics Tahoe 100M Perturbation Atlas
Description: Benproperine (phosphate) perturbation in CHP-212 cell line (Tahoe Therapeutics)
Set type: drug perturbation
Association: gene-drug perturbation associations by differential expression of gene following drug perturbation
Measurement: gene expression by RNA-seq

Increased expression (100):
HELZ, FNDC3B, FAM13A, MEF2A, AKAP12, WAC, HNRNPU, COPA, CDC27, OGA, PHIP, MAP3K1, CCNY, HMGB2, NEK7, TCERG1, TENT5A, KMT2C, ACSL3, RNF145, TNKS, NUP58, BCKDHB, NAMPT, MLLT10,
QKI, AFDN, SLMAP, PPP2R2A, PICALM, PPM1D, PDS5B, PPARG, CTNNA1, DENND4C, DTNA, NPM1, FXR1, RTN4, SOS1, WDR43, PPFIBP1, PCM1, GARS1, GPBP1, SUCO, NCKAP1, KDM6A, DYRK1A, PTK2,
CSNK1G1, USP3, DHX15, PIKFYVE, PTPN12, AUH, REV3L, TAF1D, CHD1, CDC73, SOX9, C1orf21, USP9X, PHLDA1, G2E3, GPCPD1, PDIA6, ADGRG6, VAPA, ARHGAP9, ZEB1, MARCHF6, CARD16, BIRC6, UTP18,
MDM2, BIRC2, SCAF4, RIC1, SSBP2, GNA13, ZNF654, DHX9, WDFY2, NIPBL, UBR5, UBA6, HSPA5, ELL2, UBA2, NUP153, YTHDC1, PDIA3, XPO6, TOP2B, B3GALT1, SNX13, FBXO7, SMG7, PSD3

Decreased expression (100):
- IGF2 (insulin like growth factor 2)
- GAPDH (glyceraldehyde-3-phosphate dehydrogenase)
- DDX1 (DEAD-box helicase 1)
- VCL (vinculin)
- LSAMP (limbic system associated membrane protein)
- RPL23 (ribosomal protein L23)
- RPL19 (ribosomal protein L19)
- PTPRD (protein tyrosine phosphatase receptor type D)
- VIM (vimentin)
- BPTF (bromodomain PHD finger transcription factor)
- ACTG1 (actin gamma 1)
- RPS6 (ribosomal protein S6)
- TLE4 (TLE family member 4, transcriptional corepressor)
- RPL35A (ribosomal protein L35a)
- RPLP1 (ribosomal protein lateral stalk subunit P1)
- SYT1 (synaptotagmin 1)
- TPT1 (tumor protein, translationally-controlled 1)
- NALF1 (NALCN channel auxiliary factor 1)
- RPL37A (ribosomal protein L37a)
- ZSWIM6 (zinc finger SWIM-type containing 6)
- BCAS3 (BCAS3 microtubule associated cell migration factor)
- EIF1 (eukaryotic translation initiation factor 1)
- B2M (beta-2-microglobulin)
- IFI16 (interferon gamma inducible protein 16)
- RPL38 (ribosomal protein L38)
- EGR1 (early growth response 1)
- FMN1 (formin 1)
- PABPC1 (poly(A) binding protein cytoplasmic 1)
- RPS19 (ribosomal protein S19)
- TRIB2 (tribbles pseudokinase 2)
- RNF213 (ring finger protein 213)
- PTMA (prothymosin alpha)
- TMSB10 (thymosin beta 10)
- LINGO2 (leucine rich repeat and Ig domain containing 2)
- RPS3 (ribosomal protein S3)
- RPL34 (ribosomal protein L34)
- ZBTB20 (zinc finger and BTB domain containing 20)
- MEIS2 (Meis homeobox 2)
- HSP90AA1 (heat shock protein 90 alpha family class A member 1)
- RPS23 (ribosomal protein S23)
- RPS29 (ribosomal protein S29)
- RPL26 (ribosomal protein L26)
- TPM1 (tropomyosin 1)
- RPL12 (ribosomal protein L12)
- SLIT2 (slit guidance ligand 2)
- FTL (ferritin light chain)
- GATA3 (GATA binding protein 3)
- RIGI (RNA sensor RIG-I)
- PRRC2C (proline rich coiled-coil 2C)
- TCF7L2 (transcription factor 7 like 2)
- RPL32 (ribosomal protein L32)
- FNDC3A (fibronectin type III domain containing 3A)
- LRRFIP1 (LRR binding FLII interacting protein 1)
- RPS12 (ribosomal protein S12)
- RAB7A (RAB7A, member RAS oncogene family)
- RPL37 (ribosomal protein L37)
- RPL7A (ribosomal protein L7a)
- RBMS3 (RNA binding motif single stranded interacting protein 3)
- LPP (LIM domain containing preferred translocation partner in lipoma)
- RPL31 (ribosomal protein L31)
- PLPP1 (phospholipid phosphatase 1)
- TAF15 (TATA-box binding protein associated factor 15)
- RPLP2 (ribosomal protein lateral stalk subunit P2)
- CUX1 (cut like homeobox 1)
- RPL13A (ribosomal protein L13a)
- TTC17 (tetratricopeptide repeat domain 17)
- RPS27 (ribosomal protein S27)
- ATRX (ATRX chromatin remodeler)
- EEF2 (eukaryotic translation elongation factor 2)
- RPS24 (ribosomal protein S24)
- VMP1 (vacuole membrane protein 1)
- TMTC2 (transmembrane O-mannosyltransferase targeting cadherins 2)
- ZNF804A (zinc finger protein 804A)
- RPLP0 (ribosomal protein lateral stalk subunit P0)
- COL1A1 (collagen type I alpha 1 chain)
- TOMM20 (translocase of outer mitochondrial membrane 20)
- S100A9 (S100 calcium binding protein A9)
- RPL36 (ribosomal protein L36)
- TIMP2 (TIMP metallopeptidase inhibitor 2)
- RPS27A (ribosomal protein S27a)
- GLCCI1 (glucocorticoid induced 1)
- RHOBTB3 (Rho related BTB domain containing 3)
- SIK2 (salt inducible kinase 2)
- N4BP2L2 (NEDD4 binding protein 2 like 2)
- STAT3 (signal transducer and activator of transcription 3)
- RPS8 (ribosomal protein S8)
- STAT1 (signal transducer and activator of transcription 1)
- RPL35 (ribosomal protein L35)
- NME2 (NME/NM23 nucleoside diphosphate kinase 2)
- AGAP1 (ArfGAP with GTPase domain, ankyrin repeat and PH domain 1)
- DNAH14 (dynein axonemal heavy chain 14)
- MCL1 (MCL1 apoptosis regulator, BCL2 family member)
- FHIT (fragile histidine triad diadenosine triphosphatase)
- RPS14 (ribosomal protein S14)
- CCDC47 (coiled-coil domain containing 47)
- PTPRM (protein tyrosine phosphatase receptor type M)
- RPL17-C18orf32 (RPL17-C18orf32 readthrough)
- TPI1 (triosephosphate isomerase 1)
- RPL30 (ribosomal protein L30)
- TBX2 (T-box transcription factor 2)
